# Dichlorodiamine-Platinum

Organism: Homo sapiens
Source: Enrichr library LINCS L1000 Chem Pert Consensus Sigs
Set type: genes differentially expressed after treatment with a drug or compound
Resource: https://maayanlab.cloud/sigcom-lincs/#/Download

Up-regulated or higher (245):
THAP11, FGA, PRKAR2B, APOH, TNFSF4, GIMAP6, ABCC4, AHSG, A2M, IGFBP1, CTSH, EVI5, FAM3C, UBR4, SSX1, FIS1, AREG, HLF, PDE4A, NPTX2, CHUK, NID2, DEPP1, FNTA, TBCD,
STEAP1, RYR1, GMPR, TUBB2A, WDR11, ELOVL5, SHTN1, MZT2A, ARG2, MLF1, LACTB2, ADAM9, AKR7A2, SERPINF1, SQLE, RBM3, MSMB, ETV5, CPM, MSLN, TMEM255A, GNPTAB, TSPAN8, STRN3, RECQL,
CHCHD7, NMU, PLEKHB2, OSBPL8, NETO2, GALNT11, PLCB1, UBE2E3, SNX6, HPF1, PSMD2, CLEC11A, TOP2B, MMD, EIF4E2, PSMB3, TMEM14B, HNMT, AKR1B1, PLA2G15, MAGED1, ALOX15B, MMP1, NRGN, SMURF2,
TFPI2, HPGD, GSPT2, OGN, RGS1, NT5E, PHF20, SPARC, GALC, DEGS1, CCL20, TMEM135, CELF2, ABCG1, PLAAT1, GLB1, STAG3, RHOBTB1, SNX10, ACAD8, ICAM2, SPINK2, FN1, SCPEP1, GOLGA8H,
APOD, ARHGEF7, COL4A5, DCK, ZEB2, PNMA8A, GDF15, MGAT2, MYH10, BNIP3L, POLG2, BCHE, FGL1, LPIN2, CRYM, BCR, LGALS1, RCBTB1, NID1, G3BP2, SCD, NDE1, NIPSNAP2, TUBA1A, LIMS1,
JADE3, RAMP1, TMEM97, PDGFC, GNAS, NPC2, CD36, FGB, PTPRM, CYFIP2, ADGRL4, TMSB15A, PLAT, GRK3, TEX2, TCEAL9, CES1, ZBTB16, MELK, SRPX, KLHDC2, IMPDH2, MAOA, F2RL1, CYBC1,
PON2, IL32, IGLL1, AHR, SMCO4, SLC20A1, UROD, ARMCX1, HOXB7, CLTA, KLHL2, ASPH, FOXK2, CXCL10, SEC23A, RAP2A, OPN3, MFNG, VCAN, PDP1, FEZ1, IGF2BP3, AKR1C3, IDI1, ITGA4,
GBE1, ITGAV, APOB, WBP1L, TSNAX, GNG11, DNAJB14, COA3, SUGCT, DUOX2, LGSN, SCG5, ADH1B, AXL, DPY19L1, MAPKAPK3, AKAP12, RBX1, RNFT2, ARHGAP29, SLC35E3, RAG1, ALDH1A1, ADGRF5, HTR2B,
NMT2, KDELR3, APOC1, VDAC3, LDHB, ASPN, TRAPPC4, LAMB1, MERTK, UCHL1, GZMA, PHTF2, EPS15, ARHGDIB, CST3, STK39, TMX4, EFHC2, CP, IFI27, GLS, CDC20, ARPC2, NARF, PLTP,
FUCA1, GNE, STUB1, FADS1, F2R, TM9SF3, PDGFRL, CTSK, GSDME, KRAS, THBS2, FRMD4B, AGA, PNMA1, PRKAR1A, MS4A4A, FGG, PFN2, FKBP1B, HOXA10

Down-regulated or lower (248):
ACKR3, ACTB, ACTC1, ADGRG1, ADIRF, AFG2B, AHNAK, AK4, ANKHD1, ANOS1, ANXA3, AQP1, ARG1, ATF3, AUTS2, BBOX1, BCL2A1, BPI, BSG, CA12, CALB1, CALML3, CAMP, CASP1, CCND1,
CDA, CEACAM1, CEACAM8, CFD, CHGB, CHI3L1, CHI3L2, CHPT1, CITED2, CLC, CLEC5A, CLIC3, CLIC4, CLTB, CLU, CNOT3, COL6A2, COXFA4L2, CPA3, CRISP3, CRISPLD2, CRYAB, CST1, CTTN, CXCL1,
CXCL12, CXCL3, CXCL5, CXCL8, DCTN4, DEFA4, DEFB4A, DENND1A, DFFB, DLST, DNAJA3, DPYSL3, DSG1, DSG3, DSP, DUSP5, EEF2, EEIG1, EIF1AY, EIF2S3, EIF4G1, EIF5, EIF5A, ELANE, ELL2,
ERF, ERP29, ESRP1, ETS1, F3, FCN1, FGF2, FGFR3, FLNA, FOSB, FOSL1, FOXC1, FOXF1, FPR1, FUBP1, GAL, GANAB, GATM, GBP2, GPM6B, GRIA2, GTF2I, GTF3C4, HBB, HBD,
HIRA, HMGCS2, HMOX1, HP, HSPA5, HSPB8, HSPD1, ID1, ID3, ID4, IFITM1, IFRD2, IGFBP5, INHBB, IVNS1ABP, KCNJ15, KLF5, KLF6, KLK10, KLK6, KLK7, KLK8, KRT14, KRT16, KRT19,
KRT23, KRT6B, KRT7, LMO4, LTF, LY6D, LYPD3, MAB21L2, MAP3K5, MAP7, MCL1, MDFIC, MMP12, MMP3, MMP8, MMP9, MPO, MS4A3, MSL2, MXD1, MYL9, NBPF10, NEBL, NFIC, NPR3,
NQO2, NRCAM, NUDT21, OBSL1, OLR1, PDAP1, PDIA3, PDZK1IP1, PERP, PFDN6, PGLYRP1, PI3, PIP5K1A, PITX1, PLBD1, PODXL, POSTN, PPP1R15A, PPP1R3C, PRG2, PRMT1, PRPF4, PRTN3, PTCH1, PTX3,
QDPR, QTRT1, RAD23B, RARG, RETN, RHCG, RHOH, RNASE2, RNF167, ROGDI, RPS4Y1, S100A12, S100A2, S100A8, S100A9, S100P, SCRG1, SEMA6A, SERPINB4, SET, SH3YL1, SLC16A1, SLC27A2, SLC2A5, SLC39A14,
SLC39A8, SLCO3A1, SLCO4A1, SLPI, SOX9, SPRR1A, SPRR2B, SPRR3, SPRY2, SRSF1, STC1, STX1A, SULF1, SUSD6, TACSTD2, TAGLN, TCN1, TFAP2C, THBD, TMEM259, TNC, TNFAIP2, TNFAIP6, TNFRSF11B, TPD52,
TPD52L1, TREM1, TRIM29, U2AF1, UBE2M, VIPR1, VSNL1, ZNF134, ZNF195, ZNF211, ZNF264, ZNF304, ZNF419, ZNF43, ZNF544, ZNF551, ZNF586, ZNF587, ZNF614, ZNF665, ZNF83, ZNF91, ZSCAN18
